# CPC014 VCAP 6H-hy-70044-10.0

Organism: Homo sapiens
Source: Enrichr library LINCS L1000 Chem Pert
Set type: genes differentially expressed after treatment with a drug or compound
Resource: https://clue.io/

Up-regulated or higher (81):
- PDIA6 (protein disulfide isomerase family A member 6)
- PAX8 (paired box 8)
- CDC14B (cell division cycle 14B)
- EI24 (EI24 autophagy associated transmembrane protein)
- CRIM1 (cysteine rich transmembrane BMP regulator 1)
- PRCP (prolylcarboxypeptidase)
- NPM1 (nucleophosmin 1)
- EPS8L1 (EPS8 signaling adaptor L1)
- KCNH6 (potassium voltage-gated channel subfamily H member 6)
- ZNF83 (zinc finger protein 83)
- ALDOB (aldolase, fructose-bisphosphate B)
- APOE (apolipoprotein E)
- MYG1 (MYG1 exonuclease)
- IGFBP2 (insulin like growth factor binding protein 2)
- PAGR1 (PAXIP1 associated glutamate rich protein 1)
- DYRK2 (dual specificity tyrosine phosphorylation regulated kinase 2)
- HLA-DMA (major histocompatibility complex, class II, DM alpha)
- INKA2 (inka box actin regulator 2)
- CACNA1D (calcium voltage-gated channel subunit alpha1 D)
- CCDC59 (coiled-coil domain containing 59)
- ZNF329 (zinc finger protein 329)
- CHMP6 (charged multivesicular body protein 6)
- AMDHD2 (amidohydrolase domain containing 2)
- CLASP2 (cytoplasmic linker associated protein 2)
- C11orf71 (chromosome 11 open reading frame 71)
- VWA7 (von Willebrand factor A domain containing 7)
- ABL1 (ABL proto-oncogene 1, non-receptor tyrosine kinase)
- ZNF821 (zinc finger protein 821)
- TAF1A (TATA-box binding protein associated factor, RNA polymerase I subunit A)
- ATAD2 (ATPase family AAA domain containing 2)
- C1orf116 (chromosome 1 open reading frame 116)
- CA12 (carbonic anhydrase 12)
- ALOX5AP (arachidonate 5-lipoxygenase activating protein)
- ATP2B2 (ATPase plasma membrane Ca2+ transporting 2)
- APPBP2 (amyloid beta precursor protein binding protein 2)
- H2BC4 (H2B clustered histone 4)
- CERS4 (ceramide synthase 4)
- SKP1 (S-phase kinase associated protein 1)
- CRISP1 (cysteine rich secretory protein 1)
- NMI (N-myc and STAT interactor)
- ELP4 (elongator acetyltransferase complex subunit 4)
- DPM2 (dolichyl-phosphate mannosyltransferase subunit 2, regulatory)
- RSU1 (Ras suppressor protein 1)
- RASL12 (RAS like family 12)
- IGFBP1 (insulin like growth factor binding protein 1)
- GHR (growth hormone receptor)
- CDK2 (cyclin dependent kinase 2)
- CXCR6 (C-X-C motif chemokine receptor 6)
- ATP6V0E1 (ATPase H+ transporting V0 subunit e1)
- DPM3 (dolichyl-phosphate mannosyltransferase subunit 3, regulatory)
- LOXL3 (lysyl oxidase like 3)
- TAX1BP1 (Tax1 binding protein 1)
- BCL7C (BAF chromatin remodeling complex subunit BCL7C)
- ARHGAP28 (Rho GTPase activating protein 28)
- CCL18 (C-C motif chemokine ligand 18)
- NAXD (NAD(P)HX dehydratase)
- ODR4 (odr-4 GPCR localization factor homolog)
- TRAPPC11 (trafficking protein particle complex subunit 11)
- MAP3K4 (mitogen-activated protein kinase kinase kinase 4)
- CEP170 (centrosomal protein 170)
- SZRD1 (SUZ RNA binding domain containing 1)
- AFM (afamin)
- ZNF91 (zinc finger protein 91)
- NRG1 (neuregulin 1)
- FGA (fibrinogen alpha chain)
- RAD50 (RAD50 double strand break repair protein)
- CSNK2A1 (casein kinase 2 alpha 1)
- C6orf62 (chromosome 6 open reading frame 62)
- ZNF93 (zinc finger protein 93)
- NOTCH1 (notch receptor 1)
- FRS2 (fibroblast growth factor receptor substrate 2)
- TEX41 (testis expressed 41)
- P4HA2 (prolyl 4-hydroxylase subunit alpha 2)
- CAPN10 (calpain 10)
- CASQ2 (calsequestrin 2)
- CFAP45 (cilia and flagella associated protein 45)
- DYSF (dysferlin)
- CLTA (clathrin light chain A)
- CIZ1 (CDKN1A interacting zinc finger protein 1)
- CYP2A7 (cytochrome P450 family 2 subfamily A member 7)
- CCND2 (cyclin D2)

Down-regulated or lower (51):
ACHE, ACOT7, ACTL6B, AKR1C1, AKR7A3, ALDOB, ARHGAP15, ARMH3, ATF7IP, BABAM2, BBIP1, CALU, CASP3, CD6, CEP290, CLSPN, COPB2, CTNNA1, CTSD, DPP6, EIF3G, FERMT2, FKBP4, GCAT, GDI2,
GGA1, GPR161, GYG2, HADHB, HAVCR1, HLA-DRA, HOXD10, HRH3, ICAM3, KCND3, KDELR2, KLHL21, LPGAT1, MACF1, METTL4, MRPL19, NOC2L, NUP133, PTPRK, RECK, REX1BD, RPAP1, SMNDC1, TBC1D9, USP14,
ZNF451
